# CPC008 A375 24H-ncgc00181061-03-10.0

Organism: Homo sapiens
Source: Enrichr library LINCS L1000 Chem Pert
Set type: genes differentially expressed after treatment with a drug or compound
Resource: https://clue.io/

Up-regulated or higher (73):
ABCF2 APEH APOBEC3A APOBEC3B ARHGEF10 ART3 ASAP2 ASMTL ATG3 BEX4 C1orf56 CBLL1 CEP104 CHML CLCNKB COIL CYP1A2 DECR2 DERA DIPK2B EIF4E ENTPD4 EZR GNL3L ICAM2
IDI1 IGHM IGKC IL16 IMPG1 ISYNA1 ITFG2 ITGA2B ITGA4 KCNJ12 KDM5B KIF17 L1CAM LGALS8 LOX MBNL1 MLNR MRPL15 MSX1 MTERF4 NPM1 NR4A1 NUDT21 OGFOD1 OTOF
PARM1 POU3F2 PPP6R1 RABGAP1 RAD50 RENBP SERPINA6 SHTN1 SYT11 TCF20 TDRD3 TMEM161A ULK2 VCL WASHC3 ZCCHC24 ZFAND5 ZSCAN5A ZSWIM1 ZWILCH ZWINT ZXDB ZXDC

Down-regulated or lower (122):
LINC01558, CORO1A, ADAMTS9, ABCD1, ADSS2, ERAP1, HFE, GNAS, CHMP4A, CCDC25, RETREG2, DHRS2, ATPAF2, MTCL1, IL27RA, AAK1, ZDHHC6, METRN, SLC37A4, EBP, ELAVL4, LSR, IPO13, GABRB3, EIF1AX,
ITGB3BP, GATA4, DYNLL1, GAR1, ACAT2, PTK2B, HADHB, DUSP4, EBF2, KHDC4, ACOX1, PGRMC1, TOR1A, CHEK1, ATP7A, CEACAM5, EPHA3, FST, CENPM, CASP3, STX1A, BACE2, COASY, CASP1, RAB4A,
EIF4B, ATP2B1, ABR, OXA1L, ELAVL1, AASDHPPT, FAM50B, BDH2, BLK, FMO2, DEPDC5, CASP2, PSME2, CALM3, H2AP, MRPS16, DAPK2, FGF18, INPP1, CSTF1, CASKIN2, E2F2, RBM15B, MAPKAPK5, DYNC2LI1,
APOOL, ADM, DNTTIP2, GPD2, PIN1, ZNF813, ALPK1, CGGBP1, CISD1, CCHCR1, ACSBG1, GTSE1, MELK, IGHM, DBP, ALOX5AP, EWSR1, CYP2A7, CALM1, CCNL1, GFI1B, EZH1, ALDH4A1, COPS8, CAPRIN2,
DAPK3, RRP12, OGG1, DYRK2, PYGL, ZPBP, AGL, SMC4, ABCG1, ARHGAP25, CTNNA1, FLT1, FGFR2, HMGCS1, APPBP2, USP7, SGF29, HSPH1, ARHGEF18, HMGCR, GGNBP2, ZNF586
